BRD-K71799949_carbamazepine_A549_6.0_h_10.0_um
Homo sapiens, Harmonizome dataset LINCS L1000 CMAP Signatures of Differentially Expressed Genes for Small Molecules

Set type: small molecule perturbation
Association: gene-small molecule associations by differential expression of gene following small molecule perturbation
Measurement: gene expression by L1000 assay

Increased expression (71):
- PRKCD (protein kinase C delta)
- NREP (neuronal regeneration related protein)
- IRS2 (insulin receptor substrate 2)
- GLRX (glutaredoxin)
- RGS1 (regulator of G protein signaling 1)
- ARHGDIB (Rho GDP dissociation inhibitor beta)
- SCPEP1 (serine carboxypeptidase 1)
- FOXO3 (forkhead box O3)
- KIAA0753 (KIAA0753)
- DDIT4 (DNA damage inducible transcript 4)
- DDX3Y (DEAD-box helicase 3 Y-linked)
- CYB5A (cytochrome b5 type A)
- ACSL1 (acyl-CoA synthetase long chain family member 1)
- SLC4A4 (solute carrier family 4 member 4)
- RRP12 (ribosomal RNA processing 12 homolog)
- CTSG (cathepsin G)
- SYBU (syntabulin)
- 1060P11.3
- CITED2 (Cbp/p300 interacting transactivator with ED-rich tail 2)
- CP (ceruloplasmin)
- SCD5 (stearoyl-CoA desaturase 5)
- CPM (carboxypeptidase M)
- SIK1 (salt inducible kinase 1)
- CSTA (cystatin A)
- BHMT2 (betaine--homocysteine S-methyltransferase 2)
- AQP3 (aquaporin 3 (Gill blood group))
- DUSP1 (dual specificity phosphatase 1)
- IGL (immunoglobulin lambda locus)
- F3 (coagulation factor III, tissue factor)
- LPL (lipoprotein lipase)
- PVALB (parvalbumin)
- KDM5D (lysine demethylase 5D)
- CXCR4 (C-X-C motif chemokine receptor 4)
- MAOA (monoamine oxidase A)
- ZW10 (zw10 kinetochore protein)
- WFDC2 (WAP four-disulfide core domain 2)
- DEPP1 (DEPP autophagy regulator 1)
- ZFP36 (ZFP36 zinc finger CCCH-type)
- GLUL (glutamate-ammonia ligase)
- NDRG1 (N-myc downstream regulated 1)
- TMSB15A (thymosin beta 15A)
- CD164 (CD164 molecule)
- NOL3 (nucleolar protein 3)
- TSC22D3 (TSC22 domain family member 3)
- FKBP5 (FKBP prolyl isomerase 5)
- PER1 (period circadian regulator 1)
- ITGBL1 (integrin subunit beta like 1)
- TFAP2B (transcription factor AP-2 beta)
- MCL1 (MCL1 apoptosis regulator, BCL2 family member)
- PIK3R1 (phosphoinositide-3-kinase regulatory subunit 1)
- CEBPD (CCAAT enhancer binding protein delta)
- SLC16A3 (solute carrier family 16 member 3)
- IFI44 (interferon induced protein 44)
- GADD45B (growth arrest and DNA damage inducible beta)
- LTF (lactotransferrin)
- SSBP2 (single stranded DNA binding protein 2)
- CEMIP2 (cell migration inducing hyaluronidase 2)
- LOX (lysyl oxidase)
- ASS1 (argininosuccinate synthase 1)
- EIF1AY (eukaryotic translation initiation factor 1A Y-linked)
- RALGDS (ral guanine nucleotide dissociation stimulator)
- DNAJB1 (DnaJ heat shock protein family (Hsp40) member B1)
- RGS2 (regulator of G protein signaling 2)
- SERPINE1 (serpin family E member 1)
- NFKBIA (NFKB inhibitor alpha)
- SAMSN1 (SAM domain, SH3 domain and nuclear localization signals 1)
- KCTD12 (potassium channel tetramerization domain containing 12)
- ZBTB16 (zinc finger and BTB domain containing 16)
- PAM (peptidylglycine alpha-amidating monooxygenase)
- DCK (deoxycytidine kinase)
- HOXC6 (homeobox C6)

Decreased expression (85):
- CLU (clusterin)
- TCEAL2 (transcription elongation factor A like 2)
- SYNJ2 (synaptojanin 2)
- CD9 (CD9 molecule)
- TFF1 (trefoil factor 1)
- EIF5 (eukaryotic translation initiation factor 5)
- AP1S2 (adaptor related protein complex 1 subunit sigma 2)
- COCH (cochlin)
- MAP7 (microtubule associated protein 7)
- CTSB (cathepsin B)
- ADD3 (adducin 3)
- CCL2 (C-C motif chemokine ligand 2)
- IGFBP3 (insulin like growth factor binding protein 3)
- CXCL6 (C-X-C motif chemokine ligand 6)
- GNG12 (G protein subunit gamma 12)
- PRSS2 (serine protease 2)
- GSPT2 (G1 to S phase transition 2)
- PRR7 (proline rich 7, synaptic)
- EIF2S3 (eukaryotic translation initiation factor 2 subunit gamma)
- ID1 (inhibitor of DNA binding 1)
- WARS1 (tryptophanyl-tRNA synthetase 1)
- CADM1 (cell adhesion molecule 1)
- CXCL8 (C-X-C motif chemokine ligand 8)
- SMAD3 (SMAD family member 3)
- LIF (LIF interleukin 6 family cytokine)
- ENC1 (ectodermal-neural cortex 1)
- GATA6 (GATA binding protein 6)
- HLA-DPA1 (major histocompatibility complex, class II, DP alpha 1)
- PHLDA1 (pleckstrin homology like domain family A member 1)
- NR4A3 (nuclear receptor subfamily 4 group A member 3)
- MACF1 (microtubule actin crosslinking factor 1)
- PRNP (prion protein (Kanno blood group))
- SMC1A (structural maintenance of chromosomes 1A)
- PTPRD (protein tyrosine phosphatase receptor type D)
- LXN (latexin)
- HBEGF (heparin binding EGF like growth factor)
- OLFM4 (olfactomedin 4)
- HLA-DRA (major histocompatibility complex, class II, DR alpha)
- EGR3 (early growth response 3)
- DUOX2 (dual oxidase 2)
- XIST (X inactive specific transcript)
- IER3 (immediate early response 3)
- DDX10 (DEAD-box helicase 10)
- PHLDA2 (pleckstrin homology like domain family A member 2)
- TBX3 (T-box transcription factor 3)
- IGF2BP3 (insulin like growth factor 2 mRNA binding protein 3)
- PTGS2 (prostaglandin-endoperoxide synthase 2)
- PDGFRA (platelet derived growth factor receptor alpha)
- CXCL1 (C-X-C motif chemokine ligand 1)
- PLAT (plasminogen activator, tissue type)
- DCBLD2 (discoidin, CUB and LCCL domain containing 2)
- SPOCK1 (SPARC (osteonectin), cwcv and kazal like domains proteoglycan 1)
- BAX (BCL2 associated X, apoptosis regulator)
- REG3A (regenerating family member 3 alpha)
- PLK2 (polo like kinase 2)
- TM4SF1 (transmembrane 4 L six family member 1)
- DPYSL3 (dihydropyrimidinase like 3)
- ARL4C (ARF like GTPase 4C)
- TCN1 (transcobalamin 1)
- WT1 (WT1 transcription factor)
- IGHM (immunoglobulin heavy constant mu)
- TFF3 (trefoil factor 3)
- RELB (RELB proto-oncogene, NF-kB subunit)
- TGM2 (transglutaminase 2)
- TRIB2 (tribbles pseudokinase 2)
- F2RL1 (F2R like trypsin receptor 1)
- FGFR3 (fibroblast growth factor receptor 3)
- HK2 (hexokinase 2)
- FOSL1 (FOS like 1, AP-1 transcription factor subunit)
- GNPDA1 (glucosamine-6-phosphate deaminase 1)
- COL4A2 (collagen type IV alpha 2 chain)
- SOX9 (SRY-box transcription factor 9)
- MYRF (myelin regulatory factor)
- MICAL2 (microtubule associated monooxygenase, calponin and LIM domain containing 2)
- IL11 (interleukin 11)
- C6orf62 (chromosome 6 open reading frame 62)
- PLAU (plasminogen activator, urokinase)
- PLA2G2A (phospholipase A2 group IIA)
- FHL1 (four and a half LIM domains 1)
- XYLT1 (xylosyltransferase 1)
- TMEM158 (transmembrane protein 158)
- SPTBN1 (spectrin beta, non-erythrocytic 1)
- ANKRD10 (ankyrin repeat domain 10)
- ID4 (inhibitor of DNA binding 4)
- DUSP3 (dual specificity phosphatase 3)
